CPC006 NCIH1836 6H-arachidonyl trifluoro-methyl ketone-80.0
Homo sapiens, Enrichr library LINCS L1000 Chem Pert

Set type: genes differentially expressed after treatment with a drug or compound
Resource: https://clue.io/

Up-regulated or higher (118):
SYK, JUN, EP300, AKAP8L, UBE3B, ANGEL2, HAX1, ZNF132, ITGB3, AKIRIN2-AS1, ZNF586, CLU, PCDH7, CACNA1I, LYRM1, C2CD2L, GYS1, SMC1A, CRTC3, AKAP13, BCKDK, DBH, ITGB6, GAPDH, OTOF,
CEP68, POU5F1P4, C2, RITA1, DYNC2LI1, CDHR1, INHBE, ITGB5, CEP97, ZNHIT2, ASMTL, CD81, DTL, CD55, EFNA3, E2F3, NPRL3, ABCA1, MVB12B, STXBP2, ASRGL1, DICER1, KIF18B, SYNGR3, GNG13,
DPYSL4, ADD3, KHDRBS3, ISOC1, KLHL21, ENSA, FOXM1, IL22RA1, UBE2C, CEP76, HBB, CCL25, NREP, TCF12, ASGR2, ADAM11, DNAH9, IFT81, ZNF783, MIA2, PPFIBP2, BORA, CYLD, CRY2, TMEM258,
PPIA, ANXA2P1, PPAT, PKP3, HSD17B11, NCKAP1, ADAMTS8, ADH5, HSP90B1, PHGDH, CASP6, CDC14B, ERLIN1, HNF4G, CASKIN2, MELK, HNRNPA3, DOCK9, AASS, TMED10, C5, ALDOB, AOX1, TGM3, GK2,
EI24, AKAP9, ASCC1, TNK2, APEH, DCTD, ANKRD12, BRCA2, BCL10, PTK2B, CALM3, GRIK1, MAGOHB, SNHG20, C11ORF48, GPC1, CLN3, ABAT

Down-regulated or lower (52):
OPLAH, FGFR4, LAMB4, DTNA, PLCB3, OPRM1, BHMT2, RBM23, RREB1, CCT8L2, SZRD1, PLEKHH3, EGFR, LST1, SLC26A1, HAVCR1, DNAJC1, GOLGA1, GABRR2, BNIP3, CDC25A, SRC, NALF2, SOX11, AHNAK,
CD68, ALDOA, BIRC2, LSM14A, LAMA3, JMJD6, LHX2, ASXL2, CCZ1, DNASE1L1, BBS4, ALOX5, DNAJB1, APLNR, B4GALT7, PCMT1, L1CAM, TMT1A, NUP188, ATP2B1, NIT1, NOL7, LPAR2, ALDH9A1, CLEC1B,
SDHAF3, ARMCX6
